# GSE114013,GSE114014 1 V 3 ITRACONAZOLE HUMAN

Organism: Homo sapiens
Source: Enrichr library RummaGEO DrugPerturbations 2025
Set type: genes differentially expressed after treatment with a drug or compound
Resource: https://rummageo.com/

Up-regulated or higher (1171):
AACS, AARS1, ABHD17C, ABHD4, ABLIM2, ABTB1, ACBD3, ACLY, ACSL1, ACSL3, ACSL4, ACSS2, ACVR1B, ACVR2B, ADAM8, ADAMTSL4, ADIPOR1, ADIPOR2, AFAP1, AFG2B, AFMID, AGFG1, AGO3, AHCYL1, AIF1L,
AK3, AK4, AKAP8L, AKR1B10, AKR1C2, AKR1C3, ALAS1, ALDH2, ALDH3A2, ALDOC, ANG, ANKHD1, ANKRD10, ANKRD27, ANLN, ANO10, ANO6, ANPEP, ANXA6, AOC3, APAF1, APLP1, APLP2, APOL6, APP,
ARCN1, AREG, ARFGAP1, ARFGAP3, ARHGAP19, ARHGAP33, ARID3A, ARIH1, ARL5B, ARL6IP1, ARL6IP5, ASAH1, ASAP2, ASS1, ATAD2, ATG16L1, ATN1, ATP11B, ATP1A4, ATP1B1, ATP5MK, ATP6V1A, ATXN2, ATXN2L, AURKB,
AVL9, AXIN1, AZGP1, AZIN1, B2M, B4GALT4, BACE2, BAG4, BAHD1, BAZ2A, BCAT2, BCL2L11, BCL2L14, BCL9L, BHLHE41, BIRC2, BIRC3, BMP7, BNIP2, BNIP5, BRK1, BRPF3, BRWD3, BSDC1, BTBD1,
BTG2, BTG3, BTN2A1, BUB1B-PAK6, C1orf198, C5orf22, CACNG1, CACNG4, CACYBP, CALU, CAMK2D, CAMK2G, CAMK2N1, CAMLG, CAMTA1, CAP1, CAPRIN1, CASC3, CASP7, CBLL1, CCDC117, CCDC28A, CCNA2, CCNB1IP1, CCND2,
CCNG1, CCNG2, CCNK, CCNO, CCNT1, CCT4, CCT6A, CCT8, CD200R1, CD24, CD276, CD44, CD55, CD59, CD68, CD9, CD99, CDC20, CDC37L1, CDH15, CDK18, CDK8, CDKN2D, CDR2, CEBPZ,
CELF1, CEP170, CEP57, CEP85, CGNL1, CHMP5, CHORDC1, CIBAR1, CIZ1, CKAP5, CKS2, CLDND1, CLIP2, CLN8, CLTA, CLU, CLUH, CMAS, CMBL, CMIP, CMTM7, CNN3, CNOT6L, CNTN1, COASY,
COG3, COL6A1, COLGALT1, COMMD6, COPB1, COPB2, COPG1, COPS2, COPS9, COPZ1, CORO1C, COX10, COX6B1, COX7A2, COX7B, COX7C, CPAP, CPEB2, CRACD, CREBRF, CRLF3, CRTAP, CRTC3, CRY1, CRY2,
CRYM, CS, CSDE1, CSNK1E, CSNK1G3, CSNK2A2, CSTF1, CTNNAL1, CTNNB1, CTNND1, CTSS, CTSV, CUTA, CXCL16, CXorf38, CYBRD1, CYFIP1, CYP2S1, CYP51A1, CYTH3, DAZAP2, DBF4, DCAF10, DCAF7, DCP1A,
DCP2, DCTN4, DCTN6, DDR1, DDX24, DDX3X, DDX56, DENND3, DENND4C, DEPDC7, DGKD, DGKE, DHCR7, DHPS, DHRS7, DIS3, DMAC2, DMBX1, DNAJA4, DNAJB2, DNAJB4, DNAJB9, DNASE1L1, DNASE2, DPM3,
DRAM2, DSG2, DVL1, DYNC1I2, EBPL, EGFL7, EIF1AD, EIF2A, EIF2AK1, EIF2S2, EIF3E, EIF3F, EIF4A2, EIF4B, ELFN2, ELK4, ELOF1, ELOVL5, ELP2, EML2, EMP1, EMP2, EMP3, ENO2, ENOX1,
ENTPD2, EPAS1, EPB41L1, EPCAM, EPHX1, EPN2, ERG28, ETV3, ETV7, EVA1C, EXD3, EYA3, F11R, FA2H, FAM110C, FAM114A1, FAM117A, FAM131A, FAM162A, FAM168B, FAM177A1, FAM221A, FAM8A1, FASN, FBXO21,
FBXO32, FBXO6, FBXW11, FDFT1, FDPS, FGD6, FGF19, FGF8, FHIP1A, FHIP2A, FKBP4, FLOT1, FMNL2, FN3K, FNBP4, FNDC3B, FNIP1, FNIP2, FOLR2, FOXJ3, FOXK2, FRMD4B, FRMD5, FTL, FUNDC2,
FXR1, FXR2, FXYD6-FXYD2, FZD5, G3BP2, GAB2, GABARAPL1, GABARAPL2, GAD1, GALK1, GALM, GALNT3, GAN, GATA5, GATAD1, GATAD2B, GDI1, GGT7, GID4, GLB1, GNAI1, GNB1L, GNB5, GNL2, GNPDA1,
GOLGA2, GOLGA4, GOLGA8B, GOLPH3, GOLT1B, GORASP1, GORASP2, GPC1, GPR141, GPR62, GPR75-ASB3, GPSM1, GPX4, GPX8, GRAMD2B, GRB7, GRHL1, GRINA, GRPEL1, GSTM3, GTF2E2, GTF2IRD1, GUCA1B, GYG1, HABP4,
HBP1, HDAC5, HDAC7, HDGFL2, HDIP1, HDLBP, HECA, HEXB, HEXIM1, HEY2, HFE, HIBADH, HIGD2A, HINFP, HLA-A, HLA-B, HLA-E, HMGCR, HMGCS1, HOOK3, HOXA4, HPS3, HSD17B4, HSD17B7, HSDL1,
HSF1, HSP90AA1, HSP90AB1, HSPA4, HSPG2, HSPH1, HYKK, ICAM1, IDH3G, IDI1, IDS, IFITM1, IFITM10, IFITM3, IFNGR2, IGBP1, IGF2BP2, IGHMBP2, IGSF8, IL15RA, IL18, IL4R, IL6ST, IMPA1, IMPDH2,
INCENP, IPO5, IPO7, IRF2, IRF6, ISOC1, IST1, ISYNA1, ITM2B, ITM2C, ITPKC, ITPRID2, ITSN2, JADE3, JMJD6, JMY, JPH1, KAT8, KCNK6, KCNMB4, KCNS3, KCTD13, KCTD7, KDELR1, KDELR2,
KDELR3, KDM1A, KDM3A, KDM5B, KDM5C, KDM6B, KDM7A, KHDC4, KHDRBS1, KIAA1191, KIAA1671, KIF2A, KLF7, KLF9, KLHDC8B, KLHL21, KLHL24, KLHL7, KLK1, KLK8, KMT2B, KMT5C, KPNA2, KPNA4, KPNB1,
KREMEN1, KRT12, KYAT1, LACTB, LAMA5, LAMB1, LAMP2, LAMTOR5, LAPTM4A, LAPTM4B, LASP1, LCORL, LDAF1, LDHA, LEMD1, LETMD1, LGALSL, LIMA1, LIMS1, LIPG, LITAF, LLGL2, LMAN1, LMBR1L, LMBRD1,
LMO7, LOC102724428, LONP1, LONRF1, LPCAT2, LPCAT4, LRCH1, LRP12, LRP8, LRRC47, LRRFIP2, LSM11, LSM14B, LSM2, LTA4H, LTAP1, LYN, LYPD3, LZTS3, MACROD1, MAFG, MAN2A1, MANBA, MAOA, MAP2K3,
MAP3K12, MAP3K2, MAP3K7, MAP3K8, MAP4, MAPK8IP3, MAPRE2, MARCHF6, MARK4, MBNL2, MBOAT2, MCFD2, MCU, MDH2, MEAF6, MED14, MEF2D, MERTK, METTL9, MFSD2B, MGAT4A, MGAT4B, MGLL, MGST1, MGST3,
MIA3, MIB1, MICA, MICB, MICU1, MIER2, MISP3, MKRN1, MKRN2, MMADHC, MMP14, MMP15, MNT, MOB1A, MOK, MON1B, MORC3, MORF4L1, MPZL1, MRPL37, MRPS5, MSL1, MSMO1, MTA1, MTCH1,
MTIF3, MTSS2, MVD, MVK, MVP, MX1, MXI1, MYH14, MYO18A, MYO7B, MYZAP, MZT1, N4BP2L1, N4BP3, NAA50, NAA80, NAB1, NACA, NAMPT, NANOS2, NANP, NAP1L1, NAPG, NATD1, NBAS,
NBEAL1, NCK1, NCOA3, NCR3LG1, NDFIP1, NDRG1, NECTIN2, NEDD4L, NEK2, NELFA, NEURL1B, NEURL3, NFKB2, NHSL3, NID1, NIPA1, NISCH, NKD1, NKRF, NME2, NMT1, NMT2, NMU, NOAZFP, NOB1,
NOL4L, NOSIP, NOTCH1, NOTCH3, NPAS2, NPC1, NPC2, NPHS1, NPNT, NQO1, NR1D2, NR2F2, NRN1, NRP2, NSDHL, NT5C3A, NTAQ1, NUCB1, NUMA1, NUMBL, NUP93, OASL, OAT, OCRL, OPTN,
OSBPL1A, OSBPL2, OSBPL8, OSER1, OSGIN2, OTUD3, OXA1L, OXR1, P3H3, P4HA1, P4HA2, PABPC4, PACS1, PALLD, PALM2AKAP2, PALS1, PANX2, PAQR5, PAQR7, PATL1, PAXBP1, PCBD1, PCBP2, PCDHB16, PCGF5,
PCOLCE, PCOLCE2, PCSK9, PCYOX1, PDE4DIP, PDGFA, PDIA5, PDK4, PDLIM1, PDXDC1, PDZK1IP1, PEF1, PER1, PFKP, PGM2, PGM2L1, PGM3, PHF1, PHF11, PHF20, PHF21A, PHF3, PHIP, PHLDA1, PHLDB3,
PIEZO1, PIGL, PIM2, PIM3, PIP4P1, PIR, PITHD1, PITPNC1, PITPNM2, PJA2, PKN1, PKN2, PKP1, PLAU, PLBD1, PLD2, PLD6, PLEKHA1, PLEKHB2, PLOD1, PLOD3, PLPP6, PLS1, PLSCR3, PLSCR4,
PLXNA3, PML, PMM1, PNN, PNPLA6, POFUT2, POLDIP3, POLGARF, POLR1A, POLR2A, POLR2C, POLR3D, PPFIA1, PPFIA3, PPIF, PPIG, PPM1A, PPM1E, PPP1CC, PPP1R13B, PPP1R13L, PPP1R15B, PPP1R2, PPP2R3B, PPP2R5D,
PPP4R2, PPTC7, PRC1, PRDX5, PRELID3B, PRKCI, PRKD2, PROCR, PRODH2, PRPF6, PRPS2, PRRC1, PRRG1, PRRG4, PRTN3, PRXL2A, PTBP3, PTGES, PTGES3, PTPN11, PTPN12, PTPN23, PTPRJ, PTTG1, PUM1,
PUS10, PXDC1, PXYLP1, PYY, QARS1, QKI, QPCT, QPRT, R3HCC1L, RAB11FIP1, RAB11FIP4, RAB12, RAB21, RAB32, RAB4A, RAB5B, RAB6B, RABGGTB, RAC2, RAD18, RALGPS2, RAP1GAP, RAP1GAP2, RAP2C, RAPH1,
RASA2, RASA3, RASAL1, RASSF3, RAVER2, RBFOX3, RBM12, RBM17, RBM24, RBM33, RBM34, RBMS1, RBPMS, RCAN3, RCC1, RCOR2, RDH11, REEP3, RELA, RELB, RELT, REM2, REV1, REXO1, RFFL,
RGCC, RGPD6, RGS10, RHBDD2, RHOQ, RHOT1, RHPN2, RILPL1, RIPOR1, RNASE3, RNF112, RNF135, RNF138, RNF144A, RNF168, RNF169, RNF38, RNF39, RNF7, RNMT, RNPEPL1, RPL11, RPL12, RPL17-C18orf32, RPL27A,
RPL35A, RPL37, RPL39, RPL9, RPS25, RPS29, RRAGD, RSBN1, RSBN1L, RSL1D1, RSL24D1, RTL8C, RUNX2, S1PR2, SACK1D, SAFB2, SAT2, SATB1, SBNO1, SBNO2, SC5D, SCARB2, SCD, SCML1, SDE2,
SDHA, SDHD, SEC13, SEC14L2, SEC23A, SEC24A, SEC24B, SEC24D, SELENOP, SELENOW, SEMA3F, SEMA4C, SEMA7A, SENP7, SEPTIN1, SERAC1, SERP1, SERTAD2, SESTD1, SETD2, SETD5, SEZ6L2, SF3B1, SF3B2, SFTPA2,
SFXN1, SH3BP5, SH3D19, SH3GLB1, SH3YL1, SHTN1, SINHCAF, SIPA1, SIX4, SLC12A6, SLC12A7, SLC16A4, SLC17A5, SLC19A2, SLC25A29, SLC25A3, SLC25A30, SLC25A38, SLC25A4, SLC26A6, SLC27A2, SLC30A1, SLC35E1, SLC40A1, SLC41A1,
SLC44A4, SLC4A8, SLC5A3, SLC67A2, SLC71A1, SLK, SMAD3, SMIM29, SMIM38, SMIM44, SMNDC1, SMURF1, SND1, SNRNP200, SNRPA1, SNX16, SNX2, SNX27, SNX3, SNX5, SNX6, SNX8, SNX9, SOAT2, SOX9,
SPAG7, SPAG9, SPATA2, SPINDOC, SPINT1, SPSB1, SPTY2D1, SQLE, SREBF2, SRGAP2B, SRP68, SRPK2, SRPRA, SRPX, SRRM2, SRSF4, SRXN1, ST13, ST3GAL4, STAG2, STAM, STAP2, STARD4, STAT3, STAT5A,
STAU1, STBD1, STK10, STK17B, STK24, STRN3, STX12, STXBP1, STXBP6, SULF2, SUMO2, SUN1, SUN2, SUPT5H, SYF2, SYNDIG1L, SYT7, TAC4, TACC3, TAF1D, TAX1BP1, TBC1D1, TBC1D3L, TBC1D8, TBCA,
TBKBP1, TCERG1, TCP1, TEAD1, TEAD3, TENT4B, TENT5B, TENT5C, TERF2, TESK2, TFAP2C, TFPI, TGDS, TGFA, TGFBR3, THEMIS2, THRA, TIMP2, TINCR, TJP3, TLCD4, TLE3, TMCC3, TMED5, TMED9,
TMEM101, TMEM106B, TMEM120A, TMEM167B, TMEM171, TMEM176A, TMEM214, TMEM263, TMEM265, TMEM269, TMEM38B, TMEM41B, TMEM59L, TMEM8B, TMF1, TMPRSS2, TMSB4X, TNFAIP3, TNFRSF10D, TNFRSF21, TNIP1, TNKS2, TNXB, TOLLIP, TOM1,
TOMM20, TOMM7, TOX4, TPMT, TPPP, TPRN, TPX2, TRAF3IP2, TRAFD1, TRAPPC6B, TRIM15, TRIM16, TRIM28, TRIM36, TRIM37, TRIM4, TRIP10, TSC22D1, TSC22D2, TSLIG3A, TSPAN13, TSPYL2, TTC17, TTC3, TTC33,
TTC39C, TTC9C, TVP23B, UAP1, UBA1, UBE2B, UBE2G1, UBE2H, UBE2I, UBE2O, UBR5, UBXN7, UGCG, UGDH, UGT1A6, UHRF2, ULBP2, UPF1, UPF2, UQCRC2, UQCRFS1, UQCRH, UQCRHL, USP12, USP3,
USP32, UTP18, VAMP2, VAMP3, VAMP7, VASH2, VAT1, VCPKMT, VDAC1, VDAC2, VPS26C, VPS35, WARS2, WASF2, WBP11, WBP2, WDFY1, WDR26, WDR47, WDR55, WDTC1, WHAMM, WHRN, WIPF2, WIPI1,
WNT7B, XAB2, YBX3, YES1, YIPF5, YJEFN3, YOD1, YPEL2, YY1, ZBTB10, ZBTB11, ZBTB43, ZBTB5, ZBTB7A, ZC3H3, ZC3HAV1, ZCCHC24, ZDHHC20, ZER1, ZFAND5, ZFP36L1, ZFPL1, ZFYVE1, ZFYVE21, ZHX2,
ZIC5, ZMIZ1, ZNF143, ZNF165, ZNF254, ZNF273, ZNF277, ZNF317, ZNF341, ZNF430, ZNF483, ZNF516, ZNF581, ZNF823, ZNF836, ZNF92, ZNG1E, ZNHIT3, ZP3, ZRSR2, ZYG11B

Down-regulated or lower (1204):
TMEM250, PPP3CB, NSUN2, ITGB1BP1, MFN1, XPO4, TADA3, JMJD4, ARSA, RSPRY1, ZNF558, RRP1B, RPS6KA6, MEGF6, PTDSS1, PLAGL2, ZC2HC1C, CELSR1, MSH6, SLC35G1, ANAPC5, TBCC, ASCL5, KDM3B, TM9SF2,
HOXA7, CNOT10, LRRC14, VAPB, PBRM1, MYO1A, TIMM10, LAMTOR1, MCM3, TSEN15, UFSP1, MRPL23, RBL1, MBTPS1, IARS2, COA3, PYGB, CEP78, SCAF1, CYB5R4, SLC25A10, PSMB7, CCDC71, C8orf33, CFAP251,
NSFL1C, EIF5, MAIP1, CTDSP1, YAE1, MVB12B, ATG12, RGPD1, SPATA31H1, SLC25A11, MIPEP, WDR45, ABCB8, CYP3A5, PDE4D, FOXQ1, CTTN, ZFP41, PDE8A, MAP3K4, UTP20, GTF3C2, BCKDK, INTS1, TMTC4,
OTC, CDC37, DSC3, CKMT1A, LRRC56, ERCC8, SAMD12, ARIH2, SNAPIN, SMG5, BTC, VPS13B, HLTF, MRM2, TTC8, B3GALT6, MAU2, TCF12, PTPN4, COPS6, PMVK, ZNF189, THEM4, ATP2C2, TNNI1,
SLC71A2, TFAM, GXYLT1, NDUFB2, FEN1, UBL3, LGR5, HNRNPA0, SLC37A4, SPPL2A, CTDSP2, ZSCAN16, E2F7, PPP2R1B, RAB8A, EIF2B5, MALRD1, BPHL, APLF, ZSWIM5, IRAK1, RRP7A, UBP1, METTL23, MARS1,
GSPT2, SPCS2, IFT54, PIGY, ATPSCKMT, SLC44A5, RFT1, CDC42BPA, RABL3, KIAA0753, NEK3, RNF103-CHMP3, RDH14, TRDMT1, SETX, DACH1, SPC25, ANKS6, SAXO6, IRF2BP1, DMTN, PRRC2A, MEGF8, FANCI, CARMIL1,
MRPS7, PRKD2, ZNF688, LTO1, DNMT1, UBR7, SRSF2, RBM45, SYNCRIP, TMEM131, FKBP3, COX20, MAPKAP1, C19orf25, IFT80, IL20RA, MTHFR, ZNF33B, SMC1A, DTD2, NEIL2, PLPP6, COL17A1, KLHDC4, UBLCP1,
CRB2, CTPS1, GAL3ST3, ABLIM1, DPAGT1, DDX46, ATP7B, SLC30A9, ZDHHC13, SMIM19, HIRA, TRNP1, AIG1, DYNLL1, SNF8, VMA21, ZC3H14, VDR, RRAGA, LSM5, PEAK1, HINT2, HPS6, PIGM, GTF2H1,
SFPQ, ZSCAN29, CLBA1, GGCX, KLF5, MRPL12, B3GNT3, MRPL48, PTPRG, ID1, TMEM218, TBCK, MFHAS1, ACOT13, TSSK6, TTL, ERI3, NLRP2B, CHRM1, ZNF641, GNG12, VPS29, ZACN, GEMIN5, DEPDC4,
GFM1, UCK2, TP53RK, NOP56, CENPO, TPGS2, FUZ, MFSD11, ANAPC7, MICU2, THAP12, LRRC2, FA2H, NUP54, SMIM10L1, XRCC2, NFU1, HACD2, RBM3, GRHL2, NEK4, SELENOF, BTNL3, RPP14, INIP,
MRPL4, LRRC31, PHF20L1, PAQR8, ZNF780B, FOXP2, SLC6A9, DEPTOR, RSU1, NT5E, TASOR, PKMYT1, TGFBR1, SETMAR, XTBD1, ARHGAP1, CYFIP2, TSR3, LACTB2, RSPH3, POLR1A, SRD5A3, MRPS14, GDAP1, SLC19A1,
ZNF615, KRT23, TTF2, RIBC2, SELENBP1, LYZ, KLF13, BCL2L15, PRDX2, DARS2, CCDC34, SENP6, CNIH4, LRFN3, STK31, EXO1, SND1, CASD1, IFT81, ETV5, FOCAD, GLYR1, FAM111B, SUDS3, ZSCAN26,
C11orf24, TOMM40, USP1, FGFR2, UGGT2, RPAP2, LCMT2, ALCAM, HIKESHI, SLC46A3, SLC49A4, AAGAB, IRAK4, SLCO1B3, GCDH, DDC, COG2, PRXL2B, VIPAS39, CCDC68, EBNA1BP2, RASAL2, CRIPTO, KIF3B, HILPDA,
GEMIN4, GINS2, VSIG10, STOML1, ZNF584, FIRRM, ELAC1, C5, USP33, ZNF544, MTERF4, CHAC1, STYXL1, ZNF69, L3MBTL2, G6PC3, NPIPA8, TXNDC9, CLDN1, KIAA0319L, PSKH1, CSPP1, TIMM22, RAD50, NEK1,
BICDL2, DPP3, MED19, TPM3, NAGPA, ABHD15, GOSR2, ZBTB22, DYNC2I2, ZNF740, MRPL47, RRP15, ZNF233, ZNF75D, POLR2D, ALKBH3, RORA, CDC45, PURB, DHX9, IARS1, TMEM139, PRKAR1B, RAD51D, ITGB5,
CANT1, PFAS, SDCCAG8, ZKSCAN5, SPAG1, WDR90, LZTFL1, IFT22, HADHB, SLC43A2, PTPN13, BEST1, NOL11, TBCEL, FERMT1, RFXAP, TLCD1, PES1, TIMM23, TMCO1, TCTN1, REXO2, IFT70B, TCF25, ZNF888,
TMEM35B, PI4KA, TFDP1, EMC10, ACAD9, SLC25A20, FBXO42, HNRNPR, FOXRED2, R3HCC1, ALDH1B1, AK9, ORC5, DCTD, CLN3, AAAS, AMMECR1, DENR, HELLS, SURF2, ZBTB12, SECISBP2, MAGEF1, SPA17, SEMA3C,
FRMD3, ATF6B, LYRM2, TONSL, REX1BD, EZH2, PCBD2, FUT4, ASL, EIF1AX, TBCD, SBSPON, TRIM26, SLC39A3, NUDT14, RGS16, ZNF180, EFHC1, GLRX2, PAFAH2, LRCH3, NEBL, VPS50, UHRF1, PUS7,
RPGRIP1L, PHKB, SCRN3, TMEM184A, SLC1A4, LEPROT, PTRH1, MED22, HEATR1, MCM4, DNAJC5, DUS3L, TRIM45, WDR5B, CCDC90B, TTPAL, POMT2, MYCBP, ROCK2, SRSF8, DNAJC30, PITRM1, NEK6, DCBLD2, POLR3H,
TRIOBP, PROC, FASTK, ANKFY1, JAGN1, XRRA1, CFTR, FBXL14, TCF7, FZD9, FANCA, SRSF10, WASHC5, SEC23B, MSANTD2, ZNF532, RNF130, FUT2, DSG4, POF1B, GLB1L2, CLCN3, FABP2, ARFGAP2, FAM111A,
KLHL5, FAHD1, DNAJC22, ACY1, XRN2, SRSF1, VPS36, TUSC2, VGF, ELP6, NKAPD1, TRA2B, MINDY3, MTCH2, U2SURP, IFT74, PPP1R1B, ITPA, CSRP1, ZNF268, BRD9, MBLAC2, ATP5PB, HNRNPAB, ALG11,
DCDC2, TM2D2, KIF24, SLC33A1, PDPK1, ATP9B, WNT16, GALNT10, MPDU1, SKA3, CCDC97, RMI2, ANKRD54, ALG9, BRCC3, UBXN11, EMC1, MRPS16, SLC35B4, TYMS, SLC9D1, ZNF493, ARF3, GNPAT, TRMT10C,
DRC9, TCTN2, THNSL1, TMEM92, SLC48A1, PNKD, VPS8, ZNF780A, CLEC16A, GPR39, PBX1, ZRANB2, UGT1A8, ANKH, QTRT2, DDX42, PGAP1, SLC35A4, SURF6, TSEN2, TTC5, SLC7A5, GGACT, RNF121, PDE3B,
RRM2, GYG2, RAB27B, PDIA4, CHD1L, LDAH, STING1, POLR1D, OGFOD3, PDSS1, TPM1, FBXO9, HNRNPA3, SLC37A3, WASHC4, BRD3OS, ARL4A, STK36, MAT2A, FOXM1, RER1, PITPNA, GALNT15, ATXN7L3B, DNAJC10,
ABCC6, CABLES2, WDR77, KCNAB2, SEH1L, CAMKMT, C2orf72, MRPL30, SRMS, MKS1, SMYD2, RBM5, TEX261, TLN2, COPS7A, MESD, PUS7L, CAPNS1, HEATR3, COX11, ETAA1, BRCA1, ARB2A, C2orf42, AGR2,
CHAMP1, SLC29A1, GTF3A, ABCF2, UXT, ELMO2, SDAD1, EOGT, RNASEH2B, TLR4, SLC23A1, PLEKHB1, EPC2, EXO5, GPS2, AGPAT3, TSPAN17, QNG1, THTPA, MST1R, EMILIN1, SLC12A9, ZNF620, IFNAR1, PSD4,
ZNF792, ZNF629, ARHGAP32, HCFC2, NAP1L4, ASPM, PAG1, ZSCAN20, SERPINB1, PAGR1, EIF3K, RASSF10, TMEM87B, SLC25A13, SLC35E2B, MSTO1, XRCC3, ZNF48, AKNA, PABIR1, IPO9, CFAP44, CEP126, KIAA1143, SLC25A44,
RBM28, TGFBI, CENPU, FKBP1A, CDC7, TMEM217, SLTM, PCK2, C1QTNF1, MRPL57, NSMCE1, ZNF480, PARP1, IRS1, ATP6V1E2, DGCR2, ABHD16A, DNAJC19, TMEM165, FIBP, SEC22C, ADGRL3, IBA57, SYK, TTC12,
VPS33A, DNAJC15, XXYLT1, GTF2H4, C6orf47, RBM8A, CDK4, E2F4, ALDH1L2, SLC25A15, PTCD2, IPO4, ATP5IF1, DECR1, CYP4V2, CLSPN, MCM10, STXBP5, CEP295, RPN2, MAPKAPK3, GOLGA1, NAA10, CDC16, NAALADL2,
NELFE, NSMAF, B3GALT9, SEC61A1, WDR4, PABIR2, DTWD2, PSPH, WDR11, GTPBP8, DUS4L, TTC14, MKKS, MRPS11, AP3D1, SLC38A1, SNRPD2, SH2D4A, AGO4, INVS, U2AF1, ZBED5, IFT56, CHMP2B, LRRCC1,
SPSB2, SLC35F6, DTL, MCM9, FANCF, CPSF2, AARS2, TMEM205, B4GALT7, CYREN, ARL6, RBM26, RBM15B, GEMIN8, ARHGAP29, TIMELESS, CCNJL, RFC2, ATG7, UPF3A, MRPS10, PMEPA1, UROS, SRPRB, BLM,
ATMIN, HASPIN, FYN, DBNL, USP40, DHFR, TSTD1, BORCS7, DHX34, ZNF557, MOCOS, SDR42E1, TMEM141, ZKSCAN2, TATDN2, MIMS2, KCTD17, CHMP6, IQCC, REXO4, RAB37, NUP88, PYCR3, PIGC, PRIM1,
ACADSB, MED29, CASP8, PALS2, FAM204A, LFNG, AGO1, SURF1, IKBKE, POP5, CRACDL, DOCK10, JRK, SPG11, CYB5D2, RNF145, NECTIN3, ADAT1, THOP1, MTBP, TMEM185B, WBP4, C12orf43, RNF115, SMARCAD1,
MOCS3, ENSA, MAVS, NVL, H2AZ2, CEMIP, TRPM2, CHEK1, NPL, EXOC6B, SEMG1, PSME3IP1, CENPS-CORT, RPS6KA4, CREB3L2, CRADD, DUT, TMEM154, KIF15, FAABTP, ZNF517, SKIC3, PPP6R3, CEP19, SEPHS2,
TMX2, TIMM13, OSGEP, TMX1, SYTL1, CCNE2, HNRNPM, TMEM203, MBNL3, KATNB1, UBXN2B, FSAF1, ARPC4-TTLL3, ANKRD44, AP5M1, REXO5, IFT88, CDC42BPB, SNRPD3, GINS4, CHTF8, AP5S1, SLC18B1, CDC6, CISD3,
RAP1GDS1, ZNF777, POLA1, SMIM22, TRAK2, DERA, MYO5C, ZNF774, IMPDH1, FKBP9, CBY1, MED21, FAM120AOS, TIMP4, ANGEL2, PIGN, TCF24, KCNE3, KIDINS220, TIMMDC1, SSRP1, ARL14, TKFC, CADPS, SDSL,
TSTD2, CLPTM1L, RABL2B, ADM2, TUBGCP5, POLR3C, ATP13A1, AP4M1, ZDHHC12, MPHOSPH8, CENPB, CASP8AP2, EIF3J, PLEKHG4, IVD, SUPT20H, C11orf58, TSLIG1, HNRNPD, CREM, B3GALNT2, PEDS1, SCFD2, MORN2, CDK5,
SIGMAR1, MINDY1, PRPF31, ELP5, PA2G4, NCBP1, CAPN8, SLC35B1, PCNX4, MAP2K6, LIN9, TERF1, TANGO6, YWHAB, EDEM2, ERN2, C1RL, TMT1B, PI3, TRMT61A, CES2, ACTR3C, BRIP1, THBS3, ACER3,
CCRL2, PIGO, SERPINB8, IQCE, CSTPP1, HOMER1, ZDHHC16, IFT52, TMEM232, PIGW, SH3TC2, AP3M1, FKBP15, KBTBD8, PCSK7, SPRY2, SEPHS1, PPIL1, ACTR5, ZNF81, ENOX2, POLR3B, SEC14L3, ACSL5, TARDBP,
SNTB1, CGGBP1, APPL2, PSMB6, COMMD9, TMA16, PSMD2, YTHDC2, LCN2, GCFC2, RNF214, SCAND3, PPHLN1, ZC3H10, ZFYVE16, ZWINT, DYNC2I1, GEN1, UGGT1, SSBP1, ADCK2, TAX1BP3, MRTO4, FAH, POLD3,
EFNB2, TMEM127, HNRNPU, ZMYND11, MTG1, BMAL1, POC1B-GALNT4, ZNF518A, PSME3, QRFP, PYURF, ZSCAN32, PREPL, SHPK, PIWIL1, TAF2, MEP1A, PAX5, SLC43A1, PCMTD2, PPP3CA, MAPKAPK5, ENOSF1, NAXD, TPD52L2,
TUBB4B, GRK3, ZC3HAV1L, SNX19, PGAP4, MMS22L, F3, HDAC3, DENND1A, NAA38, NCOA5, TCTA, MECOM, ITFG2, LMBR1, LPCAT3, CYB561D2, EIF4EBP2, COQ8B, NOP58, SUV39H2, CRACR2A, CENPK, PODXL2, RPE,
ANKRD40, SMPDL3B, OSCP1, HR, TNS4, CDC42EP3, OGFOD1, DESI2, FECH, SACK1H, LRIG1, NDUFAF3, ARFRP1, ARHGEF40, ADSL, BRCA2, RPS6KB2, GMPPB, DCLRE1A, AK1, LAMP3, CALM1, PXMP2, HNRNPA2B1, XPO5,
PCNA, MRPL11, ALG8, SUMF1, HIBCH, SANBR, PNRC2, AIFM1, ANXA11, PSAT1, POGLUT1, POLDIP2, VMA12, POLE, HLCS, SFXN4, ZBED3, DOP1A, MCM6, ALG5, ABCC3, KAT14, PIGV, CDCA7L, TMEM198,
GCC1, HDDC3, TCF19, MFSD1, DHX57, FLRT3, RWDD2B, HMGB1, DDX56, ERCC6L2, RRP36, FBXL17, SLC12A2, MBTPS2, DCBLD1, ACP2, CNOT11, TIMM10B, ABL1, PMPCA, RAN, TMEM168, RBM6, ERMAP, TRPM7,
ZNF324, AP3B1, FYRD1, ABLIM3, SEC11C, COMMD3-BMI1, SPMIP4, ESCO2, ENTPD6, SUB1, C2CD4D, SMAP2, WARS1, PLEKHA5, CBX6, SNX17, NAA40, ZC3H12D, MYH4, NFKB1, FANCL, SLC9A8, TSPYL4, LAD1, SENP3,
DCAF17, PARN, RAD54L, SLC30A6, FPGS, UTP3, PNPO, GALNT12, ADGRG6, INTS7, SORBS2, RBX1, MRPL16, DENND4A, C6orf120, NSUN4, LANCL2, CYBC1, INO80, TCF7L2, IL17D, FBXO25, KRCC1, SMUG1, DNAJC7,
IKBKB, SRSF7, VPS16, PALD1, KCTD18, ZNF664, ZDHHC5, GTF2H3, GSTCD, SLX4, NME7, WDR76, DYNLT3, LONP1, CLN6, IFT46, PRDM11, RUVBL1, EXTL2, SLC36A1, SLC38A10, INPP5K, GPAA1, ATP2B1, ERH,
GALNT1, PSMD4, C2orf68, RALGAPA2

Study: GSE114013, GSE114014
